Organism: Homo sapiens
Source: Harmonizome dataset LINCS L1000 CMAP CRISPR Knockout Consensus Signatures
Set type: gene perturbation
Association: gene-gene associations by differential expression of gene A following perturbation of gene B
Measurement: gene expression by L1000 assay

Increased expression (250):
PCNA, RPS4Y1, DNAJA3, RB1, FABP4, MYBPC1, VSIG4, EIF1AY, ABAT, HS3ST1, PCLAF, PPARG, MTUS1, RPA3, MRPS30, TMEM126B, TFPI, GLUL, PON3, CHI3L2, PLAAT3, MGP, IQGAP2, EREG, SFTPB,
MT1E, AIM2, HMGCS1, SLC46A3, KDM5D, PHACTR2, MAD2L1, FBP1, SNX5, FASTKD3, LEPR, MACROD1, TAGLN, SLC39A6, BMI1, ARMCX6, CNOT7, ASCL1, SEC11A, STC2, WSB1, TMSB15A, CD163, HS2ST1, RUFY3,
C2CD5, TYMS, HAS2, CCL18, NRN1, LSM5, DAPK1, IPO5, PURA, SC5D, PLK1, PRC1, SUB1, ANXA3, MS4A4A, SLN, RPIA, PTP4A2, SKP2, MAPT, ENPP1, MET, GIMAP6, SLC19A2, KIF14,
CEP55, HMGB2, SLC1A3, ACTC1, DHRS2, DCPH1, ZBTB16, CD164, ADI1, ACAD8, THYN1, TNNI2, CLEC2B, ERG, RERE, PFAS, DCLK1, NAV2, IGFBP4, TSPAN5, ATP8A1, PDLIM5, IRS1, PDLIM3, OXTR,
TTN, C1GALT1C1, TMED5, NNMT, F13A1, NFIB, KIF20A, NFATC3, KLHL41, BTBD3, DKK1, ASPM, HSD17B2, CDK5R1, STK39, C1QB, DKFZP586I1420, ITM2A, CCNA2, DENND2D, C4BPB, CA3, PPT1, TBC1D4, AUH,
CHSY1, TTK, ZBTB18, DHX29, MYL2, HHEX, MED28, NECTIN3, PKIA, HOXC6, ACTA1, LY96, PEBP1, SERPINC1, CCL15, HSD17B4, LMO3, GLS, PLBD1, NDUFS4, FPR1, ZMYM2, MCM6, UBE2E1, IGFBP1,
DHFR, MAOA, SLCO1B3, POGLUT2, AHCYL1, IMPA2, PLOD2, TPD52L1, CD14, PFDN4, DARS1, CTSZ, TMEM70, GDF10, HOMER1, NDUFB6, SERPING1, MSL2, HMGB1, HSPA14, MALL, RSBN1, KPNA3, ELF5, LMNB1,
SIKE1, EML3, MCUB, ARHGDIB, CUTC, RBPJ, SKAP2, NPM3, PSMA2, NSD2, F5, DHX15, DUT, CCNC, ABCD3, HNRNPA3, CAPZA2, RFC5, N4BP2L2, MYBPC2, RWDD1, AMDHD2, MBL2, PNISR, TRMT11,
TAF5, AURKB, PACSIN3, FABP5, SMCO4, PAPOLG, HSDL2, TMCC1, USP9Y, POSTN, KAZN, TNFAIP6, FABP7, ATP5MG, TNNI1, KCTD12, FBXO11, NDUFV2, PCSK6, TRAPPC8, MCFD2, HADHA, LYVE1, INHBB, EIF3E,
SFTPA2, NOAZFP, CP, LBR, ITIH3, NNT, SNX7, MTCL1, HOXA10, PON1, TM2D3, RDX, ADCY7, TPM3, TNNC2, PSRC1, KYAT3, MTMR2, GNG10, TFDP1, CPS1, ANKRD27, PROM1, COMMD3, CASQ2

Decreased expression (250):
XIC, ATF3, PLAT, LCN2, GRB7, ROBO1, TUBB2A, CHP1, BTG3, AHNAK2, OLFM4, TUBA1A, BAMBI, PDZK1IP1, LGALS1, MSMB, MDK, TNFAIP3, FGFR3, UCHL1, REG1A, CD74, PLAU, MMP10, REG1B,
HMGA1, HSPB1, COL4A5, HLA-DQA1, EIF5A, IFI27, H2BC5, PEG10, TBX3, COL7A1, DEFB1, AQP3, COCH, ECM1, CHKB, NVL, CDKN1A, WFDC1, ISG20, MEIS1, INAVA, CCL20, CYP4B1, ABHD4, SIK1,
SLC44A4, JUNB, FOSL2, SST, PSAP, PPP1R15A, KRT19, SCNN1A, PRAME, AKR1B1, ITM2C, BIK, SPON1, FXYD3, KRT81, NPTX2, SRC, RNF167, KRT5, PCSK1N, JAG1, NELL2, AKR1B10, TRIM16, MBOAT7,
BTG1, MMP11, HOXB2, CSRP2, BIRC3, PNMA8A, TAGLN2, SPRED2, HSD11B2, BPHL, MVP, CHMP4A, CRIP1, TAPBP, BTG2, NID1, HLA-DRB1, IL1B, LYPD1, COG2, ALDH3A1, GSTP1, STK10, CLDN10, ADD3,
CDCA4, CXADR, CSTA, KRT13, TOB1, CES1, CLTB, RGCC, WARS1, GPR137B, LAMC2, GPNMB, WFDC2, EIF5, SCGB1A1, GJA1, FOXF2, NR0B1, OAT, S100A10, BSG, TAC1, PALLD, S100A14, ISYNA1,
DEGS1, GADD45A, FLNA, PRKAR2B, SEMA3B, EIF2S3, LGALS3BP, DUSP10, FEZ1, THBS1, EIF6, EYA2, CXCL2, LAMB3, SHC1, IL7R, ACOT7, QPCT, KLF6, TCEAL9, ASAP2, COL4A6, H2AC6, GPM6B, KIAA0930,
TLCD3A, C3, NXN, DUSP5, HLA-DRA, CLCA1, CDH6, MYRF, MSLN, PRUNE2, SYBU, G6PD, HIVEP1, ST6GALNAC2, ZYX, ACP3, HSPA2, GREM1, ZNF185, SERPINA3, NQO1, WT1, GPX2, IRF6, MUC2,
RNF187, PDZD2, AGR2, CD99, EYA1, LGALS3, SLC22A4, REG3A, SPOCK2, PAPSS2, EML1, LOXL1, ELF3, LGALS2, AHCY, PNRC1, MMP9, NLRP2, TFRC, TUFT1, FAM171A1, MAFF, TP53I3, AOC1, CCL5,
PIGR, ALDOB, DNAJC12, TRPA1, MAL, VWA5A, DNAJB1, OSER1, KRT6A, PNMA1, SLC12A2, CNTN1, CAMK2N1, TPPP3, IPO13, CFB, NPIPB3, FLRT3, GDF15, ATOX1, DAZAP2, GPRC5A, ALDH5A1, RHCG, MUC16,
HLA-DPA1, COG7, MICALL2, RND1, NR4A1, GALC, SCAND1, SLC7A7, ATP6V0D1, CDH1, RHOC, JUN, PRR15L, TSC22D3, IFT27, SMAD3, COL21A1, MAPKAPK5, GNAS, VIM, IL2RG, NDRG4, CLEC11A, IRS2, FILIP1L

Set: PLAGL2
pleiomorphic adenoma gene-like 2. Pleiomorphic adenoma gene-like 2 is a zinc-finger protein that recognizes DNA and/or RNA. [provided by RefSeq, Jul 2008] (NCBI Entrez Gene Database, 5326)
Link: https://ncbi.nlm.nih.gov/gene/5326
